Organism: Homo sapiens
Source: Enrichr library RNAseq Automatic GEO Signatures Human
Set type: genes differentially expressed between conditions of a GEO RNA-seq study

Up-regulated or higher (250):
PRICKLE1, TIMP2, OTX2, FHL3, COL4A4, FBN2, PHC2, SFRP1, KTN1, PAQR4, HAS3, ACTN1, ACKR3, TTYH2, FOXE1, PHACTR2, COL4A1, DOCK1, DMBX1, KCNMB4, PRAG1, PDLIM3, LDLRAP1, SOX3, NPTX1,
PTCHD1, DCHS2, OVCH2, SLITRK6, ITGB5, PLAC9, PTGFR, ATP8A2, CRHBP, PALLD, EDN3, EGFR, BOK, HMX2, OSBPL6, ZBTB34, TMEM130, CPM, C14orf132, PAWR, FMNL3, PDE1A, LOXL1, CYYR1, THBS1,
CCN2, CHAF1B, FLYWCH2, IPO4, TMEM178A, FOXP1, KIF19, ABHD17B, ZBED1, ISL2, RBL1, SOX1, RBM3, HACD2, MYLK, PROKR1, AMOTL1, OTX1, ASIC1, ABLIM1, JPH2, AC007325.4, MID1, TMEM200A, B3GALNT2,
KERA, PSEN2, KCNJ2, AUTS2, ZYX, TLL1, ZNF587B, SLC38A1, DHTKD1, ICAM4, CNN1, SRF, MCAM, DAAM2, ITPR2, MN1, PGA4, KHDRBS2, KCNMA1, RAC3, SHISA9, GADD45B, SLC6A17, MYCL, TCF4,
APEX1, PGA3, AIF1L, ANK2, PATJ, CSMD1, CSRP2, BCAT1, SIX3, AKAP5, CDKN2B, ACTG2, HMCN1, CTDSPL, IL15RA, BRIP1, BACH2, COL5A1, VIT, NCOA5, NRTN, ZDHHC22, SEMA3E, GPRIN1, COBLL1,
FST, SDC2, MAPK4, FOXD2, LMO1, PCSK2, DGCR6, NRP2, CLIC6, JPH1, NKX3-2, AC013461.1, ELAVL2, TLN2, CALD1, FHOD3, TRAM2, TPM2, LAYN, WWP2, ERVMER34-1, MSRB3, CDH9, COL12A1, GPR161,
FBN1, CRIM1, FERMT1, CAPN6, SOCS1, PAPPA2, SH3RF1, AOPEP, DENND2B, DDAH1, NUAK1, TFCP2L1, NME1, CDK6, PGA5, EEF1A1, TP53INP2, CTTNBP2NL, SYNPO, OR5E1P, QRICH2, IRS1, ARNT2, SOX14, DIRAS1,
IVNS1ABP, KREMEN1, ADAMTS20, RASL11B, NREP, C1orf198, SERTAD4, PGD, RBM24, MYL9, CNKSR3, TENM2, TUBA5P, GADD45G, CYP26C1, PLEKHG4B, SMAD3, BCL2, SLC22A5, TMEM200C, DGCR5, PIM1, MAP3K5, ARSI, TNC,
LHX3, ZNF362, HMX3, ITGB3, AMOTL2, COL4A3, PKDCC, DMRTA1, RIMS1, MEGF9, NHSL1, MYO5A, IER5, GNG4, TET3, PDE5A, CPE, PDGFRB, JAM2, DOCK10, SGPL1, FAXC, TAGLN, SMARCC1, ANTXR1,
SULF1, PDPN, LARGE2, VLDLR, ZNF488, VGLL3, FOXI2, VCL, RP11-811O14.1, GPC4, ITGA9, PRDM2, ENTREP1, LHX4, SPTB, HR, HEG1, PALM2AKAP2, ANGPTL2, HS3ST2, ANO4, SNTB1, SLC22A4, ST3GAL5, NKAIN1

Down-regulated or lower (250):
ERP44, MAP4K1, TG, SNCG, QPRT, NAGLU, RAI2, SLC34A2, HYOU1, CACNA1I, HOXA1, FAM162A, SKAP2, SOX8, NGEF, PXYLP1, SULT1E1, PDIA3, ECI2, ATP1B1, JAKMIP2, TMEM200B, IFI27L2, LRRTM1, HBE1,
FGF3, LUZP2, SELENOW, AC007192.4, TMT1B, CRYZ, SLC17A9, CLEC18B, SMOC1, POPDC3, IGFBP6, LANCL3, CERCAM, RERG, AFF1, MANF, C1R, WFIKKN1, HEXB, CCDC24, SLC41A2, HOXC5, SPOCK3, MNMIP1, CYP27A1,
CRELD2, LEPR, POU3F1, DHRS3, AMHR2, DIAPH2, GMPR, XYLT2, GPX3, NPFFR2, IL17RC, APELA, REC8, SULT1C2, LHFPL2, PLBD1, KLF4, ADGRG2, RHOU, ABO, MALL, TNNT1, HS6ST3, PNCK, TBX2,
HOXB2, CASR, SUCNR1, FGF13, KCNH2, TSHZ1, TNFAIP2, RASSF10, MARCHF3, FGF11, SLIT1, ERRFI1, AMMECR1, SPOCK1, CA8, DMD, UAP1L1, CD74, HLA-DMB, ZNF703, APLP1, ELOVL6, HMCN2, GRIN2C, CRELD1,
SLC4A4, KCNA5, LYPD6B, PAN2, SGK1, AHCYL1, TRNP1, CPXM1, TXNIP, PGCKA1, IGF2, CUTC, CNR1, TMEM144, PTPRD, ALX1, CDA, PMEL, HOXB5, CYP26B1, IL6ST, FAM47E-STBD1, PTGR1, TOB1, RP11-834C11.7,
HSPA6, RASGEF1A, AOX1, TRPC3, SCTR, CALR, HS3ST1, PAK6, CATSPERG, FKBP5, STX1A, FOXN1, HOXB3, PLCG2, MAN1A2, GATA5, GASK1B, DPF3, DNAJC12, SLC5A7, XK, TMEM37, MAN1A1, GRIN2A, STBD1,
HOXA3, TSPYL2, ATF7IP2, INS-IGF2, PER1, TMED7-TICAM2, ADCY5, HSPA5, HBD, CYP4F35P, HOXD3, CTNNA2, PDIA4, NEFL, PROM2, USH1C, KLHL14, PIP4K2A, PLA2G2A, NECTIN3, CIDECP1, ASIC2, METRN, CEP70, AP000344.4,
GUCA1B, TRPC4, SEMA3B, ZNF204P, RNF207, P4HA1, DNAJB11, C1QL2, TSHZ2, TFPI, NLGN1, DRD1, PAX2, NELL1, HSP90B1, COL23A1, DNAJC3, GALNT13, OGDHL, NUCB2, PDIA6, CD52, TNFSF9, SERPINB9, SERPING1,
SPAG4, ABCA12, ABCB6, HIF3A, UNC5B, HOXA4, HOXB4, PRKCG, NEFM, RARB, POPDC1, SPRR2F, PPP1R3C, SELENBP1, GPM6A, HOXA5, MEIS1, AMN1, SYTL2, NR0B1, S100A14, HOXA2, MCHR1, HOXC4, MAPK13,
COL6A1, RNF223, FABP5, RYR1, WNK4, HPGD, FER1L4, PLEKHH3, BTBD8, PDE6B, TBX5, HSPB8, MTRNR2L8, WDR72, ATP11B, SEL1L, TCF24, ARRDC4, OTOF, TMTC2, DAB1, TRIM34, RAPGEF5, CCDC198, IGSF10

Set: Atra Enhances Esophageal Epithelium GSE140767 1
Study: GSE140767
